Organism: Homo sapiens
Source: ChEA3 benchmark signatures
Content: genes that change after knockdown of a transcription factor in a lymphoblastoid line

Genes (600):
CD151, SNORA28, EBLN2, LYSMD4, STX5, NHP2, EXOC7, SLC10A7, PFDN2, NCAM2, MOSPD2, ELP3, PORCN, ZNF773, UNC93B1, SPEM2, SKI, EVL, COMMD7, SLCO4C1, RTL8A, IPO9, CEP170, PSAP, LPIN1,
CCR2, MRPL58, KPNA3, ADISSP, BAX, MTFR1L, ZNF511, AATF, GNA15, C6orf136, ST3GAL2, PPP1CB, ZNF583, BCAR3, MPZL1, ZNF207, NDUFAF8, PPIL1, CMPK2, PITPNB, NKIRAS2, VWA3A, SASH1, SLC43A2, ZBTB6,
PRRC1, MANBAL, SMCR5, ABHD3, NAIF1, ARRDC5, TRPS1, MFAP1, ARL13B, EXOSC10, DBNDD1, MCEE, NARF, UTP4, SERINC1, NSMAF, C1orf122, DUSP5, SERPINB6, KGD4, DMAC2, SLC37A4, GID4, ANAPC7, RALY,
CANT1, BEND4, PSMD8, CLINT1, PALB2, ZNF830, ZNF669, PPIE, TMUB1, TP53I3, NSFL1C, YME1L1, PNMA1, MGMT, TM2D2, TMEM9B, PRKAA1, RGL1, FADS1, PHF21A, EPM2AIP1, XPO1, ZNF124, HDGF, CA5B,
GPX7, RFTN1, RIPK4, CSNK1E, ZNF326, PNN, ACADVL, PRPF19, GRM8, LINC00467, FUT4, OGDH, FEZ2, FXR2, SPRYD3, TAX1BP1, ZNF76, CTBS, GCLM, API5, GNGT2, BMF, VMA22, IFI44L, NRG3,
GMPPA, ZNF512B, CTH, IQCK, OGFOD3, TMEM132B, NFXL1, C6orf47, EXOSC2, ENTPD1, SUV39H1, GATAD2B, ZNF688, ATP6AP1, C11orf58, LIN7A, EIF3J-DT, LTV1, SCAMP2, PWP1, HMHB1, LHFPL2, MVK, CLK1, PTRHD1,
AHCYL1, BCO1, UVRAG, GSDME, COG6, KAT6B, TYMSOS, CLPP, MED11, YIPF1, CCNI2, PLPPR5, FRRS1, PAFAH2, CHI3L2, BPHL, ILRUN, CYP4V2, DRC4, SLC39A10, MAU2, MAD2L1BP, PGLS, GTPBP10, MKKS,
BRD7, DDX42, LYLDT1, APRT, BYSL, MPV17, UBXN1, EDNRB, GNA13, PIPSL, CYB561D2, GRINA, EVA1B, DENND10, DERL1, ZSCAN26, MTFR2, HYAL3, GMPR, ZNF282, CHCHD4, NRARP, DNM1L, HSD17B7P2, EIF5A,
MIMS1, ARMCX3, LINC00200, PDE4B, ORMDL2, SPAG7, LYST, HDIP1, POFUT2, B3GALNT1, ZNF557, GALM, IRF7, M6PR, KLHL20, ERAL1, SLC43A3, GCNT2, LCK, PHKB, ENOSF1, MRPS33, SPTSSB, ZNF616, NDUFAF2,
CRIPAK, S100A11, HSPD1, CAPN1, SHMT2, CHMP2B, METTL25, RNF216, C1GALT1C1, ARHGEF6, TMEM109, EVI5L, TRIQK, ZGPAT, ZSWIM7, BUD23, UGDH, ZKSCAN5, GIMAP6, CCDC34, MSTO1, LEAP2, NAA60, HDDC3, AGTPBP1,
TOR4A, PPWD1, NMRAL1, CHTOP, USP5, ZC3H12A, ADAM17, SNORD38A, GPNMB, SLC25A10, SP110, CREB3, VDAC3, NT5DC2, TATDN2, NOC3L, PITRM1, SOS1, ZNF232, MGST1, ST3GAL1, FN3KRP, ZDHHC8, EPC1, CLC,
RHOBTB3, SLMAP, ZNF584, TAF1B, PBX3, FHOD1, TGOLN2, ENPP2, NLK, MZF1, FZD3, FLOT2, ZNF222, TMEM223, ADRM1, DRC7, RGS1, RNF4, RLF, SH3GLB2, MTMR2, SNX11, PPIA, H2BC9, CUTA,
STK38, MT1F, KAT2B, COPS5, FBXO28, ZNF845, HINT3, NPC2, LIMA1, SCYL1, BCL7B, SF3B4, DUSP11, CMTR2, WTAP, ECHDC2, WDR46, TMEM101, STXBP2, MKNK1, GLOD4, CCNQ, RAX2, NDUFS2, SLF1,
S1PR1, GPR15, MLF2, SH2D1A, SDHB, LIG1, GLCCI1, TAPBP, IL4I1, RCC1, IGF1R, BCL2L12, PTPA, SLC25A3, GTF2H3, LGALS14, ARGLU1, ARPC4, BTN3A2, A4GALT, ZNF814, SCAND3, RIPOR1, ZNF672, WDR1,
EDRF1, RAB40C, CRYM, CLUH, ESR2, AP1S2, ACSL5, MACROH2A1, XPOT, ASS1, HACL2, SPTLC1, PLBD2, TRIM41, RAB33A, PAXIP1-AS2, ISCA1, PEX11G, ATP1A1, NICN1, ITGA4, APOBEC3B, NDC1, COPG2, CPNE5,
ST3GAL4, PLEKHM2, EIF5B, MARCKSL1, PIK3CB, LARS2, CHAMP1, ALPK1, GLG1, CNOT11, SNORA3B, FBXW5, ITM2A, UNK, STAM, ZYX, PARP10, CWC27, TSC22D2, STAT3, SURF6, CHAC1, STX1B, FAIM, RAB21,
CAST, CREBBP, GTF2I, SRSF7, VKORC1L1, ZNF319, BRI3, ZNF548, RAB11FIP1, GCDH, ATP2A3, IL27RA, NEK6, B4GALT7, DPH2, SLC5A10, ARHGAP30, SIL1, ATOX1, TPX2, PEA15, UHRF2, RGS2, FAN1, POLR2E,
KAT2A, KLF2, PCCA, ITIH1, GMNN, TFG, NELFB, NCF2, MRPL37, SET, SND1, TC2N, BTAF1, AXIN1, IGSF3, WSB2, SMARCAD1, SH3GLB1, UBE4B, MTRNR2L1, ZNF264, YIPF3, VSTM4, MARCHF7, VAMP2,
ALAS1, PRKAR1A, SPG21, SLC25A5, ABHD15, SEPTIN6, CUL4B, C8orf33, GBE1, CYFIP1, WEE1, MYDGF, FKBP15, COG4, RSRC1, CSK, IFI27L1, CCND1, WASHC5, CFDP1, GCN1, RBM15, ACP2, SNORD14A, NAPSB,
PIGF, UNC50, PEX6, VNN2, PSD4, RBM12, IRF5, IRS2, ACTR1A, PPP1R18, TAF7, MATR3, DHCR24, STAT6, JAK1, KLF9, GUSBP4, DYNC1I2, APIP, INTS10, CBLL1, LEMD3, STARD13, DPM3, CD1D,
PLEC, PAF1, STX8, PAXIP1, PLD1, GNL1, SNRPB, TBC1D14, C1orf115, UBE3A, EP300, SH3BP2, ITPR3, TRAK1, PIP4K2B, PABPC1L, RUFY1, ZDHHC12, NSMCE3, LCP1, DUSP1, ARPC5L, PHTF1, COX4I1, LSM6,
TIMD4, PPP3CC, NETO2, NANOS3, TATDN1, EIF4E2, MED22, MCOLN2, GNA12, PBDC1, METAP1D, IFI6, PAFAH1B3, MYB, RAB1B, ACYP1, RPS19BP1, LAMP5, BEX2, CORO2A, DUT, PARP14, TMED3, ZNF266, GALNT18,
ITGB2, ZC3H18, ACTA2, VCL, MGAT1, C10orf88, APOBEC3C, ICMT, CHCHD6, BRCA1, CCNYL1, TRABD2A, NOLC1, MRPL52, LILRB2, LHX2, VGLL4, TARS3, RETREG3, FOXO4, CXCL8, SPECC1, PLOD2, ILKAP, RBM4B,
TLN1, ADCK1, ACOT7, SNX22, IMP3, PHF20, YRDC, CSTF3, RALB, UBR4, EFHC1, ATP6V0E2, GOLGB1, KYAT1, PABPC4, CENPH, SHFL, CLPX, TMEM185A, NR1H2, OXR1, LONP1, GUF1, BTN3A1, ZCRB1

Experiment: ARNTL2
